BRD-K87737963_CYT387_MCF7_24_h_1.11_um
Homo sapiens, Harmonizome dataset LINCS L1000 CMAP Signatures of Differentially Expressed Genes for Small Molecules

Set type: small molecule perturbation
Association: gene-small molecule associations by differential expression of gene following small molecule perturbation
Measurement: gene expression by L1000 assay

Increased expression (39):
1060P11.3 AHNAK AHR ANK3 ATP2B1 BHLHE40 CDH1 CFD CLDN10 CPE CRISPLD2 CSTA CXCL14 DKK1 DMXL2 DOK5 FAS FLNA HAL KIF5C KLF10 KRT19 NR2F2 OXA1L PDGFRA
PTGER2 RNASET2 S100A10 SDC4 SORL1 SPATS2L SPINK2 TACSTD2 TGFA TLR4 TPD52 TSPAN4 VCAN ZNF512B

Decreased expression (34):
APOD, IFI16, TGFBR2, TCF4, EPHB2, SPON2, MCOLN1, GADD45B, MME, LGR5, LYN, HP, CXCL8, CDKN2A, CXCL5, ITM2A, GGH, CNN3, CXCL3, TGFBI, RAC2, IFI27, CXCL2, SLC1A4, PTGS2,
RGCC, MMP9, MDK, HLA-C, PTN, ATP6V1D, VAV3, MMP12, SPP1
